Organism: Mus musculus
Source: Enrichr library Disease Perturbations from GEO
Set type: genes differentially expressed in disease samples or models against controls
Resource: http://www.ncbi.nlm.nih.gov/geo/

Up-regulated or higher (390):
4833439L19Rik, Abcb4, Abcf1, Acadl, Acadm, Actn3, Acyp2, Adsl, Ahnak, AI464131, Aifm1, Ak1, Akap1, Akirin2, Amd2, Amot, Angptl2, Ankrd2, Anxa11, Apba3, App, Arf1, Arih1, Arl2bp, Art1,
Atf4, Atp1a2, Atp1b3, Atp5f1e, Atp5mj, Atp5pf, Atp5po, Atp6v0c, Atp6v1g1, Bag3, Banf1, Bckdha, Bckdk, Bnip3, Bpnt2, Bzw2, Ca3, Cab39, Cacna1s, Calm1, Capns1, Capza2, Cd59a, Cdc42, Cebpb,
Chchd10, Chrac1, Cisd1, Ckmt2, Clip1, Cltc, Cnbp, Coa3, Cog6, Coq10a, Coq7, Coq9, Cox17, Cox5b, Cox6a1, Cox7a1, Cox7a2, Cox7a2l, Cox8b, Crat, Cryz, Csnk1g2, Csrp3, Cst3, Ctnnb1,
Ctsd, Cyc1, Cystm1, Dazap2, Dbi, Dctn1, Dcun1d5, Ddx39b, Dffa, Dhrs7, Dmpk, Dnajb2, Dscaml1, Dynll1, Dynll2, Echs1, Egln1, Egln2, Eid1, Eif1, Eif1b, Eif2s3x, Eif3c, Eif4ebp2, Emg1,
Erh, Etfb, Fabp3, Fastk, Fbln2, Fem1a, Fhl1, Flii, Fth1, Fxyd1, Fyttd1, Gabarap, Gadd45g, Gatd3a, Gm10221, Gm14326, Gm15772, GM19558, Gm6570, Gnas, Golga4, Gorasp2, Gps1, Grina, Gsk3a,
Gsn, Gstp1, H1f2, H2-D1, H2-Q7, H2af-ps2, H2bc4, H3f3b, Hadh, Hadhb, Hibadh, Hk2, Hsp90ab1, Hspa1a, Hspa1l, Hspa9, Hspb8, Hsph1, Idh2, Ifi27, Inppl1, Bri3, Jtb, Jund, Kpna1,
Kpna3, Lamp1, Lamtor1, Laptm4a, Larp4b, Lats2, Ldb3, Lmna, Lmo7, Lpl, Lrrfip2, Lsm14b, Ltap1, Ltbp4, Macf1, Maf1, Map1lc3a, Map2k3, Mapk12, Mapkapk2, Mb, Mdh2, Mef2d, Metap1, Mgp,
Mgst3, Mllt3, Morf4l1, Pfn2, Mrpl18, Mrpl38, Mrpl43, Mrps17, Msrb1, Mt2, Myf6, Myh14, Myh7, Myl12b, Myl2, Myl3, Myo10, Myod1, Myom1, Myom2, Naa60, Ncbp2as2, Ncor2, Ndfip1, Ndufa2,
Ndufa5, Ndufa6, Ndufa7, Ndufab1, Ndufb10, Ndufb2, Ndufb3, Ndufb6, Ndufc1, Ndufs1, Ndufs2, Ndufs3, Ndufs5, Ndufs6, Ndufv1, Nek7, Nf2, Nfe2l1, Nfic, Nfs1, Nnt, Noct, Nrap, Nrdc, Nucleolin,
Nutf2, Oaz1-ps, Oaz2, Padi2, Paip2b, Park7, Pcbp1, Pdha1, Pdhb, Pdlim1, Pdlim3, Phkg1, Phyh, Plekhb2, Pnpla2, Pold2, Polr2g, Polr2m, Pomp, Ppm1b, Ppp1cb, Pptc7, Prdx1, Prdx5, Prdx6,
Prmt1, Prpf19, Psma2, Psma6, Psmb6, Psmb7, Psmc2, Psmc6, Psmd4, Psmd6, Psmd7, Ptcd2, Ptma, Ptp4a1, Ptp4a2, Ptp4a3, Pygm, Rab18, Rac1, Rack1, Raf1, Ramp1, Ran, Rars2, Rbbp7,
Rbm38, Rbm42, Rcan1, Rex1bd, Rhoq, Rmnd5a, Rnf11, Rnf14, Rnf141, Romo1, Rpl13, Rpl19, Rpl28, Rpl36, Rpl37, Rpl41, Rplp0, Rps18-ps6, Rps2, Rps26, Rps6, Rps7, Rraga, Rsph3b, Rsrp1,
Rtn2, Rtn4, Ryr1, S100a6, Sar1a, Schip1, Scn1b, Sdhaf1, Sdhb, Sdhc, Sdhd, Selenot, Sem1, Serinc3, Serpinb6a, Sgca, Sgcg, Slc12a2, Slc25a11, Slc25a20, Slc25a25, Slc25a4, Slc2a4, Slc35b1, Slc66a2,
Slmap, Smdt1, Smyd1, Sparc, Sqstm1, Add1, Srpk3, Sspn, Ssr3, St3gal5, Stmp1, Sucla2, Suclg1, Sumo1, Sumo3, Svil, Sypl1, Timm13, Timm17a, Timm8b, Tle5, Tmed2, Tmed4, Tmem119, Tmem14c,
Tnnc1, Tnni1, Tnnt1, Tpm2, Tpp1, Trim28, Trp53inp2, Tsen34, Twf2, Txn1, Txn2, Txnl4a, Ubac1, Ubap2, Ubc, Ube2g1, Ugp2, Uqcc1, Uqcr10, Uqcr11, Uqcrc1, Uqcrh, Uqcrq, Usp2, Vamp5,
Vcp, Wbp1, Wbp1l, Wdr1, Wfs1, Wnk1, Wsb2, Xirp1, Xpr1, Ywhag, Zc3h14, Zfand5, Zfand6, Zfp703, Zfp706

Down-regulated or lower (210):
Mcrip1, Fosb, Gm2889, Myh1, Ly6c1, Ssx2ip, Sprr2e, Adh7, Mrpl16, Tmem160, Ankrd28, Fbxo45, Snrp1c-ps2, Phpt1, Nudt4, Rpl21, Gpr12, Tradd, Ldha, Mrpl30, Nomo1, Nr4a1, Bin1, Plcb1, Ccng1,
Rpl34, Mtch2, Krt86, Gltp, Myh4, U90926, Wbp2, Ybx1, Aldoa, Gm4983, Ins1, Rps27rt, Creb3l1, Copb2, Stom, Pla2g1b, Itsn1, Hba-a1, Pfkm, Hcn3, BC017643, Shmt2, Tmem70, Casq1, Polr2a,
Pcid2, S100a14, BC004004, Eno3, Rnf26, S1pr2, Shkbp1, Tex2, Polr2l, Rhoc, Tuba8, Crybb2, Uqcrb, Eci1, Myl1, Aqp4, Mt3, Ube2l3, Ube2b, Sgip1, GM19286, Slc39a4, Pdk4, Ndufa11, Inpp4a,
Adam5, Tmem250, Ubb, Reep5, Gpd1, Hba-a2, Eif3j1, Tnnc2, Arf5, Retreg1, Fmc1, Timm23, Gstm1, Mylpf, Ndufa3, Elob, Gm12693, Uqcrc2, Sprr1b, Immt, Suclg2, Rplp1, Htra2, Pgm2, Hcn2,
Gng5, Ptms, Rpl7a, Arglu1, Acta1, Mypop, Rpl22l1, Pgk1, AI314034, Ogdh, Hap1, H6pd, Rps15a, Mbd3, Pigr, Srp68, Cox7c, Sgk1, Ndufb5, Thap4, Rpl7, Zfp94, Gpi1, Ica1, Fscn1,
LOC674800, Limk1, Polm, Nudcd3, Cox6c, Gpx3, Csde1, Tef, Tpi1, Tnnt3, Ly6a, Scx, Or13j1, Zc3h3, Cbfb, Rae1, Tff1, Pvalb, Rps16-ps2, Cox6a2, Nipsnap2, Igf2bp2, Myoz1, Slc30a3, Eef1a2,
Tspan7, Plk3, Ndrg2, Pkm, Dcaf12, Ift88, Gcdh, Rpl23a, Atp5mk, Rps5, Plp2, Rpl37a, Krtap5-1, Ighv7-2, Rps24, Rps4x, Cyfip2, Ckm, Cox8c, Mrpl3, B4galt1, Hgs, Med22, Chchd3, Rps23,
Dusp1, Gm9222, Ppia, Foxo4, Vdac3, Timp1, Gapdh, BC026585, Rnf167, Rpl18, Fkbp8, Trim43b, Med27, Rab10, Tmem129, Rnf10, Rps28, Tpt1, Atp2a1, Sprr2g, Dcn, Actb, Glul, Rabac1, Arhgdib,
Surf4, Gdpd3, Actg1, Txnip, Ndufb9, Tomm7, Atox1, Hspa8, Rps3a1, Camk2b

Gene list: nemaline myopathy DOID-3191 mouse GSE3384 sample 970
Study: GSE3384
